Organism: Rattus norvegicus
Source: Enrichr library DrugMatrix
Set type: genes differentially expressed in rat or human cells and tissues after a compound
Resource: https://ntp.niehs.nih.gov/drugmatrix/

Up-regulated or higher (361):
Cfi, Pgam1, Acsl4, Timm23, Vdac3, Coa5, Gars1, Apoe, Cyp4f6, Capn15, Macrod1, Ftcd, Rpl23, Dusp3, Mtarc2, Trnt1, Hadh, Ndufa5, Abcc2, Ces1c, Acadvl, Rida, Adh1c, Mbl1, Faap24,
Rnf10, Creg1, Samm50, Dusp2, Cuta, Vtn, Lrp1, Pola2, Nme2, Gch1, Mtss1, Abcb11, C3, Itm2c, Lypla2, Sparc, Acaa2, Smad5, Emc3, Cyb5a, Lamp1, Pld2, Gmppa, Cstb, Wbp2,
Cpn1, Cyp3a18, Med1, Timm8a1, Rbbp7, Rps3a, Calm3, Fads1, Nme3, Luc7l2, Ccl6, Hadhb, Atp6v0b, Cox7a2l, Rpl39, Cdv3l1, Eif5, Mif, Ibsp, Serpind1, Hprt1, Rnpep, Bkgd, Exosc4, Myd88,
Gsta2, Gbe1, Abca8a, Slco2b1, Nudcd1, Mcee, Dgat2, Gstt3, Cdo1, Hao2, Smpdl3a, Sult1e1, Ywhag, Hmgn1, Ubqln1, Clec4f, Ddx6, Rpl18, Fads2, Tnfsf12, Tnf, RGD1564906, Slc2a5, Lbp, Aif1,
Mrps35, Cisd1, Mpc1, Pxmp2, Serping1, Maob, Fabp7, C1qc, Txn1, St3gal6, Aox1, Slc40a1, Gnb1, Atp5f1c, Abhd2, Ndufs7, Copz1, Pcsk6, Anapc2, Jade1, Etf1, Slc38a4, Cltc, Fasn, Cyp51,
Rps6, S100a4, Upb1, Pbld1, Msrb1, Slc22a18, Hexa, Ldha, Erlin1, Atp6v1c1, Cdh17, Azgp1, Ctsf, Nfib, Dpys, Pah, Pigr, Apoa2, Baat, Pts, Pcolce, Fh, Ndufb8, Mgst1, Tsc22d1,
Ccs, Atg101, Nrep, Hmgb1, Immt, Sec11a, Cpt1a, Arg1, Hspa5, Tcp1, Timm13, Fcna, Rnase4, Cnn3, Enpp2, Rab11a, Cyp2c11, Pgap6, Larp4b, Churc1, Hsd17b2, Nudt16l1, Trap1, Stard10, LOC100125365,
Fabp1, Sult1b1, Lcn2, Tmem176a, Nedd8, Klkb1, Klf9, Pnp, Mgat4b, Usp2, Fam111a, Rab29, Rbm25l1, Fkbp11, Tmem256, Stat2, Lgals2, A2m, Eef1b2, Pyroxd2, Psmb3, Wdr83os, Mpp1, Itpa, Pmvk,
C18h18orf32, Mtarc1, Washc3, Hspa8, Gucy1b2, Hspe1, Tst, Gnmt, Itih4, Ccdc86, Rps8, Anapc11, Hacl1, Fahd2a, Ahcy, Slc25a30, Dnajc3, Lcat, Nradd, Dars1, Nsun2, Ppp3cb, Nrbp2, Slc17a5, Sds,
Ddx24, Kcna2, Rps11, Psmb7, Txndc15, Tsku, Furin, Serpina10, Mocs1, Gclm, Ttc1, Rbm10, Atp5f1a, Mrps33, Serp1, Ugdh, Cp, Sdhb, Pabir1, Tmt1a, Slc37a4, Lrpap1, Naxe, Cdh1, Msmo1,
Acly, Enpep, Cyp2c6, Snw1, Mvk, Cpb2, Tprg1l, Pgls, Acaa1b, Grhpr, Jagn1, Yipf1, Pccb, Puf60, Idi1, Cavin3, Canx, Hnrnpk, Stac3, Apoa1, C1qa, Babam2, Rnf139, Palmd, Acadm,
Pmpca, Npc2, Gda, Pfkfb1, Mrpl28, Katnbl1, Plcg1, Mgmt, Adhfe1, RT1-Da, Decr1, Nit2, Rps20, Stbd1, Ghdc, Cd74, Hmga2, Eef2, Zfand6, Psma4, Lamtor4, Bckdhb, Shmt2, Nme1, Atp5mc3,
Tmem50a, Rai14, Abcc6, Ddc, Ube2b, Ppa1, Epcam, Asic3, Aldh3a2, Uqcrc2, Gnpnat1, C13h1orf115, Foxa2, Copb2, Nupr1, Itih3, Gne, Mvd, Ugp2, Khk, Apoo, Ca5a, Gabrr3, Nap1l4, Eif2s1,
Mrps5, Nit1, Akap4, Papss2, Cox7b, Dus1l, C9, Plau, Cisd3, Mrpl41, Apcs, Manba, Scaf11, Prkd3, Slc22a1, Uso1, Reep6, Rraga, Amigo3, Ece1, Vps51, Mgat3, Apoc1, Ang, Srd5a1,
Mrps25, Ilk, Urah, Strn4, Zfp36l1, Eci3, Fahd1, Mat1a, Rmnd5a, Orm1, Tbca

Down-regulated or lower (239):
Aadat, Abcb6, Abhd14b, Acadl, Acsl1, Adi1, Adtrp, Agt, Agxt2, Akr1a1, Akr1c14, Akr1d1, Alad, Anapc5, Ankrd13c, Anpep, Aqp5, Arf4, Arf5, Arhgef28, Tat, Atosa, Atp5mc2, Atp5po, Avpr1a,
Banf1, Bcap31, C2, C4bpa, C4bpb, C5l1, Ca3, Carhsp1, Cbs, Ccdc80, Ccl22, Cdc42, Ceacam1, Cept1, Clcn1, Clpx, Cmc1, Comt, Cops9, Cox5a, Cpped1, Crem, Crot, Csad, Csrp1,
Cth, Ctsc, Cycs, Cyp1a2, Cyp2a2, Cyp2c22, Cyp2e1, Cyp3a23-3a1, Dab2ip, Dcxr, Depp1, Dhtkd1, Dio1, Dmac1, Dpyd, Dram2, Dusp7, Ebp, Echs1, Ephx1, Esd, Etfb, Fah, Fbp1, Fbxo9,
Fetub, Fgb, Fmo5, Fst, Fth1, G0s2, G6pc1, Gabarap, Gc, Gckr, Gdi2, Gjb1, Glod5, Glul, Grpel1, Gstm1, Gsta3, Haao, Hacd2, Hal, Hand1, Havcr1, Hnrnpm, Hpn, Hrg, Hsbp1,
Hsd17b6, HSD3B, Hsd3b7, Hspb8, Icam1, Igfbp3, Inhbe, Insig2, Isca2, Jtb, Kdelr1, Kdelr2, Kmo, Kynu, Lage3, Lamp2, Ldhal1, Lhpp, Lmbrd1, Lsr, Lyve1, Mag, Map2k5, Marchf6, Marveld1,
Mdh2, Micos10, Mpst, Mrfap1, Mrpl15, Mrpl27, Mrps23, Mrps7, Mst1, Mtx2, Napa, Ndufb10, Ndufb11, Nedd4, Nek7, Nipsnap3a, Nlgn2, Nqo1, Nr1h4, Osbpl9, Osgin1, Otc, P4hb, Papolb, Pck1,
Pdcd6ip, Pdia3, Pdia4, Pecr, Pemt, Pfdn5, Pgk1, Pgrmc1, Pgrmc2, Pitpnb, Pkdcc, Plg, Pnrc1, Pon1, Pon2, Popdc2, Ppdpf, Ppie, Ppp1cb, Ppp1r3c, Prdx2, Prdx4, Prelid1, Proc, Prph,
Psme1, Rad23b, Rarres2, Reln, Retsat, RGD1561181, Rnf128, Rpl10, Rpl10a, Rpl12, Rpl29, Rpl32, Rps10, Rps19, Rps7-ps20, Rpsa, Rsl1d1, Sc5d, Sdf2l1, Sdhd, Selenof, Selenop, Selenow, Serpina3c, Serpina3m,
Serpina3n, Sert1, Shfl, Sigmar1, Slc10a1, Slc25a20, Slc27a2, Slc38a3, Slc39a8, Slc6a13, Slco1a1, Smim14, Smpd1, Sod1, Spp2, Sult1a1, SULT1C1, Sult2a1, Swi5, Sypl1, Tacr1, Tars1, Tent2, Tln2, Tm4sf4,
Tmbim6, Tmed2, Tmed7, Tmed9, Tmem14c, Tmem205, Tmem97, Ugt2b15, Uqcrh, Use1, Vkorc1, Yipf5, Zfyve21

Set: Allyl Alcohol-25 mg/kg in Saline-Rat-Liver-1d
